# Lovastatin-450 mg/kg in Corn Oil-Rat-Liver-3d

Organism: Rattus norvegicus
Source: Enrichr library DrugMatrix
Set type: genes differentially expressed in rat or human cells and tissues after a compound
Resource: https://ntp.niehs.nih.gov/drugmatrix/

Up-regulated or higher (271):
Aacs, Abcd3, Acaa1b, Acaa2, Acadl, Acadvl, Acly, Acox1, Acsl3, Acsl4, Acsm2, Acss2, Acta2, Adss2, Adtrp, Afg3l2, Auh, Alb, Aldh3a2, Amfr, Anpep, Apoa1, Arf4, Arl2bp, Atf3,
Atp5mc2, Atp5po, Atp6ap2, Bcap31, Bex3, Bri3, Btf3, Btg2, C17h6orf62-ps1, C1qbp, C5h1orf50, Calm2, Canx, Cast, Cavin3, Ccng1, Cdh1, Cdv3l1, Chmp5, Churc1, Clu, Col4a1, Commd6, Comp, Comt,
Comtd1, Copa, Copz1, Cpn1, Cpt1a, Cr1l, Crat, Cstb, Ctsf, Cuta, Cxcl1, Cxcl10, Cyb5b, Cyp1a2, Cyp2e1, Cyp51, Decr1, Dennd5a, Dhdds, Dhrs7, Dpp4, Dsp, Dus1l, Dynll2, Ebp,
Ebpl, Echdc1, Eef2, Egln1, Ehhadh, Eif2ak4, Eif2s1, Eif4a1, Elovl1, Elovl6, Enc1, Epcam, Ephx2, Fabp1, Fabp2, Fabp7, Fads1, Fads2, Fasn, Fbxw5, Fdft1, Fkbp1a, Fos, Fth1, Gadd45a,
Gc, Glul, Gng13, Gsap, Gstm1, Gsta3, Guk1, H1f0, Hacl1, Hadhb, Hao2, Helz2, Hmgcr, Hmgcs1, Hmgn1, Hsd17b7, Hspa8, Hspb8, Hspe1, Iars1, Icam1, Idi1, Ifrd1, Immt, Inmt, Ipo7,
Isca2, Isyna1, Jpt2, Klf6, Pnp, Lactb2, Lhpp, LOC120102456, Lsr, Lss, Manba, Map2k5, Me1, Mmp15, Mpnd, Mrfap1, Mrnip, Mrpl17, Mrps27, Msmo1, Mvd, Mvk, Myadm, Myh9, Ndufa3,
Nfe2, Nfe2l2, Npc2, Npm1, Nsdhl, Nsun2, Nudt7, Odc1, Olig1, Optn, Orm1, Osbpl9, Osgin1, Pabir1, Park7, Pcbp1, Pdk4, Pebp1, Pemt, Pgam1, Pgp, Phlda3, Pip4p1, Plau, Plbd1,
Plgrkt, Plin3, Plpp2, Pmvk, Pnpla2, Pnrc1, Pold4, Ppcs, Ppp2ca, Prelid1, Psma2, Psma5, Psmb3, Psmb7, Psmc4, Psmd4, Psmd6, Rab11a, Rab5if, Rab6a, Rabep1, Rad23b, Ran, Rbis, Rdh11,
Reln, Rexo2, RGD1565157, Ripk3, Rnf10, Rnf130, Rpl10, Rpl10a, Rpl18, Rpl23, Rpl39, Rps19, Rps20, Rps6, Rpsa, Rras, Rsad2, S100a16, Samm50, Sar1b, Sc5d, Scarb1, Sdcbp, Secisbp2l, Serping1,
Shfl, Slc22a18, Slc34a2, Slc3a2, Smim14, Snw1, Snx3, Sptbn1, Sqle, Stap2, Stbd1, Sub1, Sult1e1, Svip, Taldo1, Tbca, Tgif1, Tjp1, Tm9sf2, Tmem14c, Tmem254, Tmem50a, Tmem97, Tnfrsf12a, Tnfsf12,
Tprg1l, Tpt1, Tst, Tubb4b, Txn1, Txnip, Ube2f, Ugdh, Upb1, Use1, Usp5, Vdac3, Vkorc1, Vmp1, Vps36, Wbp2, Wsb2, Ywhah, Zfp36, Zfp36l1

Down-regulated or lower (329):
Aadac, Abat, Abca8a, Abcb6, Abcc6, Abhd14b, Abi1, Acad8, Acadm, Acsl1, Acy1, Adh1c, Adhfe1, Adi1, Adipor2, Adora3, Agl, Agpat2, Agt, Ahcy, Ak2, Akr1c14, Akr1d1, Akr7a3, Alad,
Alcam, Amacr, Ang, Aox1, Apcs, Apoa2, Apoa5, Apoc1, Apoe, As3mt, Asgr1, Asgr2, Aspg, Tat, Atp5f1a, Atp5mc1, Atp5mc3, Atp5pb, Atp6v0b, Avpr1a, Azgp1, Baat, Babam2, Banf1, Bkgd,
Bola1, Bsg, C1qb, C1qc, C3, C4bpa, C4bpb, C5l1, C9, Ca3, Ca5a, Carhsp1, Cbs, Ccl6, Cd14, Cd1d1, Cd302, Cd74, Cdc50a, Cdo1, Cebpa, Ces1c, Ces1e, Cfi, Cisd1,
Clec4f, Clp1, Clpx, Cmbl, Cox5a, Cp, Cpb2, Cpq, Creg1, Creld2, Csad, Ctdsp1, Cth, Ctsc, Cxcl12, Cxxc5, Cyb5a, Cyp2a2, Cyp2c11, Cyp2c22, Cyp2c6, Cyp3a18, Cyp3a23-3a1, Cyp4f6, Cyp7a1,
Dcxr, Ddc, Dgat2, Dhrs1, Dhtkd1, Dio1, Dmgdh, Dnajc3, Echdc2, Echs1, Eci3, Ei24, Eif4g2, Eif5, Emc3, Enpp1, Ephx1, F10, Fah, Fahd2a, Fbp1, Fbxo9, Fcna, Fetub, Fgb,
Fh, Fkbp11, Fmo1, Ftcd, Fyttd1, G0s2, G6pc1, Gamt, Gbe1, Gcgr, Gchfr, Gck, Gckr, Gclc, Gclm, Gda, Gjb1, Glod5, Glyatl2, Gnmt, Gnpnat1, Grhpr, Grpel1, Gsta2, Gstt3,
Gucy1b2, Hadh, Hal, Herpud1, Hexa, Hibadh, Hmga2, Hrg, Hsd17b2, Hsd17b6, Hspa5, Hspb3, Ibsp, Insig2, Itih3, Itih4, Khk, Klf15, Klkb1, Kmo, Kynu, Lamp2, Lamtor2, Laptm4b, Lcat,
Ldha, Ldhal1, Lman1, LOC120101643, Ltap1, Lypla1, Macrod1, Maob, Marchf6, Mat1a, Mbl1, Mcee, Mdh2, Mgst1, Mif, Mogs, Mpc1, Mrpl15, Mrpl16, Mrpl18, Mrps16, Mrps35, Mrps5, Msrb1, Mst1,
Mtarc2, Mterf4, Mxd4, Napa, Ndufa5, Ndufb7, Ndufs7, Nipsnap3a, Nit2, Nlgn2, Nlrp6, Nqo1, Nr0b2, Nrep, Nt5e, Nupr1, Oaf, Os9, Otc, P4hb, Pah, Pbld1, Pccb, Pck1, Pdia3,
Pdia4, Pdia5, Pecr, Pfdn1, Pfdn5, Pgap6, Pgk1, Pgrmc1, Phb2, Pigr, Pklr, Plaat3, Plg, Plpp3, Polg2, Pon1, Popdc2, Ppa1, Ppp1r3c, Prdx1, Prkd3, Prlr, Prodh2, Psmb10, Psmg1,
Pts, Pttg1ip, Pxmp2, Qprt, Rarres2, Rbm10, Rbp1, Retsat, RGD1309362, RGD1561181, RGD1564906, RGD1565889, Rida, Rnase4, Rnf5, Rpl12, Rpl6, Rps11, RT1-Da, Sccpdh, Scp2, Sdf2l1, Sdhb, Sdhd, Sec11a,
Selenbp1, Selenof, Selenop, Sephs2, Serp1, Serpina10, Serpina11, Serpina3c, Serpina3m, Serpind1, Sert1, Shmt2, Slc10a1, Slc22a7, Slc27a2, Slc37a4, Slco1a1, Slco2b1, Slpi, Smad5, Sod1, Spp2, Srd5a1, Srsf5, Ssna1,
Stac3, Stard10, Stmn1, Suclg1, SULT1C1, Sult2a1, Tacr1, Tars1, Tcp1, Tfrc, Tln2, Tmed7, Tmem176a, Tmem205, Tmem256, Tram1, Trap1, Tsku, Ttn, Tyrobp, Ugp2, Ugt2b15, Urod, Uso1, Vegfa,
Vtn, Wbp1l, Wfdc2, Zfand6
